# BRD-K12343256_trametinib_HS578T_3_h_0.04_um

Organism: Homo sapiens
Source: Harmonizome dataset LINCS L1000 CMAP Signatures of Differentially Expressed Genes for Small Molecules
Set type: small molecule perturbation
Association: gene-small molecule associations by differential expression of gene following small molecule perturbation
Measurement: gene expression by L1000 assay

Increased expression (63):
1060P11.3 ACSM3 AHSG APOA2 APOBEC3B CALR CD24 CD59 CDC42 CERS6 CFB CLIC3 CNN3 COCH CP CRYAB CSTA DBI DSP EREG FAM117A GABRP GADD45B GFOD1 GLUL
GNA15 GNAI1 GPX3 H1-0 HIPK1 HOOK2 HP IGFBP1 IL1RN KRT13 KRT14 KRT15 KRT16 KRT17 KRT19 KRT23 KRT5 KRT6A KRT6B LYRM1 MET MTSS1 NPR3 PCP4 RARRES1
REPIN1 RHOA RPS5 S100A7 S100A8 S100A9 SERPINB2 SFN SLC11A2 SPRR1A SPRR1B STK26 VTCN1

Decreased expression (57):
- SRGN (serglycin)
- TXNDC9 (thioredoxin domain containing 9)
- CXCL9 (C-X-C motif chemokine ligand 9)
- TRIM22 (tripartite motif containing 22)
- ISG20 (interferon stimulated exonuclease gene 20)
- MME (membrane metalloendopeptidase)
- STX1A (syntaxin 1A)
- GPNMB (glycoprotein nmb)
- IL13RA2 (interleukin 13 receptor subunit alpha 2)
- SRPX (sushi repeat containing protein X-linked)
- CCR2 (C-C motif chemokine receptor 2)
- TNFRSF21 (TNF receptor superfamily member 21)
- ETV1 (ETS variant transcription factor 1)
- CKLF (chemokine like factor)
- ALDH7A1 (aldehyde dehydrogenase 7 family member A1)
- FABP4 (fatty acid binding protein 4)
- THBS1 (thrombospondin 1)
- IFI16 (interferon gamma inducible protein 16)
- CCN1 (cellular communication network factor 1)
- BHLHE41 (basic helix-loop-helix family member e41)
- MAFF (MAF bZIP transcription factor F)
- CHN1 (chimerin 1)
- GAS1 (growth arrest specific 1)
- MYC (MYC proto-oncogene, bHLH transcription factor)
- RNASET2 (ribonuclease T2)
- JUN (Jun proto-oncogene, AP-1 transcription factor subunit)
- BNIP3L (BCL2 interacting protein 3 like)
- NEFL (neurofilament light chain)
- TMEM47 (transmembrane protein 47)
- CBR3 (carbonyl reductase 3)
- PCSK1N (proprotein convertase subtilisin/kexin type 1 inhibitor)
- TFF1 (trefoil factor 1)
- HOXC6 (homeobox C6)
- MAGT1 (magnesium transporter 1)
- CCND1 (cyclin D1)
- ASPA (aspartoacylase)
- IFI27 (interferon alpha inducible protein 27)
- MSLN (mesothelin)
- ECM1 (extracellular matrix protein 1)
- SPRY2 (sprouty RTK signaling antagonist 2)
- PTPRO (protein tyrosine phosphatase receptor type O)
- FOSL1 (FOS like 1, AP-1 transcription factor subunit)
- IER3 (immediate early response 3)
- S100P (S100 calcium binding protein P)
- PNMA2 (PNMA family member 2)
- ITGA6 (integrin subunit alpha 6)
- FBP1 (fructose-bisphosphatase 1)
- CD44 (CD44 molecule (IN blood group))
- RETREG1 (reticulophagy regulator 1)
- COL15A1 (collagen type XV alpha 1 chain)
- TFF3 (trefoil factor 3)
- PTGDS (prostaglandin D2 synthase)
- SPP1 (secreted phosphoprotein 1)
- ANK2 (ankyrin 2)
- CH25H (cholesterol 25-hydroxylase)
- PMAIP1 (phorbol-12-myristate-13-acetate-induced protein 1)
- GREM1 (gremlin 1, DAN family BMP antagonist)
